# RAP1A KO human GSE61900 sample 2904

Organism: Homo sapiens
Source: Enrichr library Gene Perturbations from GEO
Set type: genes differentially expressed after knockdown, knockout, mutation or overexpression of the named gene
Resource: http://www.ncbi.nlm.nih.gov/geo/

Up-regulated or higher (185):
EPHA1 CD163L1 WNK4 TSC22D1 KCNRG HS3ST1 PGLS DDX28 SERPINB8 GON7 GPR143 ADAM19 TPP1 PLEKHA6 CALB2 BEX2 PPP2R3B ANTXR2 PODXL2 SLC33A2 AP1S1 ANKRD29 ANXA10 DDX3Y IL20RB
ILF3-DT TRIB3 RO60 BTG1 GPAM OLMALINC RPS4Y1 PRSS2 LRAT PPFIBP2 HAS3 CLEC11A FAM3C PALLD CDKN1A GADD45A CLIP4 KLF9 S100A11 NT5E PPTC7 LYRM4 KIFC2 FST UBE2E2
COBLL1 IFIH1 LOC390705 CTBS SDC4 TBC1D19 SERPINB5 SIPA1L2 TNIK PKIB WNT16 GALNT5 PTP4A1 ATL3 TMSB4Y LAMC2 TIGAR GJB2 TSHZ1 SFN BTG2 OR7G2 ACSL5 JARID2 NKD2
NR4A2 HBEGF ERRFI1 SEMA3C SH3YL1 HSD17B8 GCAT NDRG1 CPA4 CAPRIN2 H1-0 H2AC25 NDE1 RPS4Y2 CD58 FABP6 GOT1 SLC25A6 UCHL5 KLF4 CAMK2D SMPDL3A SPAG9 EIF1AY TMEM200A
CAVIN3 LACTB2 BLTP2 CLDND2 ATG12 MIR574 PAQR4 TCN1 CHAC1 JOSD1 STOM ARL4A MAL2 DNER SAMD5 SQOR PRSS3 GNGT1 ARL14EPL GOLT1A UFSP1 TGFA KCTD13 STAMBPL1 MARCKS
AKAP12 LURAP1L DKK1 RNY4 PLCXD1 GLIPR1 PLAUR DDIT3 MTHFD1L SATB2 STN1 IL4R MYH15 MLLT6 SAMD3 CRYL1 ZBED1 PTGR3 C15orf61 RNF125 GLRX2 RAB38 MIF4GD SNRNP200 CCDC110
RAB25 ACTA2 TRIM8 FAM241A MIMS2 SGK1 SNHG9 RAB6B ASMTL GARIN5A POLD4 TMEM158 GDF15 DPM3 S100A16 PHLDA2 SPATA18 CYP2R1 VGF MAOB TFPI CHPT1 TIMM17B DEPTOR EPAS1
USP9Y EML2 NTSR1 B3GALT6 ATF6 FOSB KDM5D PMAIP1 ZNF419 PRMT3

Down-regulated or lower (415):
ABCA1, ACAA2, ADGRA2, ADGRF1, ADGRG6, ADM, AFAP1L2, ALDOC, ANKRD1, ANKRD10, ANO1, APOBEC3B, APOBEC3G, ARAF, ARAP3, ARHGAP18, ARHGAP42, ARID4B, ARID5B, ARK2C, ARNT2, ASAP2, ASF1A, ASGR1, ATP11C,
AVEN, AXIN2, AXL, BAMBI, BDNF, BMI1, BMP4, BMP6, BORA, BRPF3, C1orf198, C1orf54, C1QL4, CACNB3, CAP2, CASP4, CAV1, CAVIN1, CBX5, CC2D2A, CCDC136, CCDC77, CCDC9B, CCN1, CCN2,
CCN3, CD24, CD2BP2, CDC16, CDC25B, CDC42BPA, CDK14, CDKN3, CEMIP, CEMIP2, CENATAC, CENPF, CEP350, CGNL1, CHD5, CHST4, CHST6, CHSY3, CLIC3, CNTNAP2, COCH, COL18A1, COL6A1, CORO1A, CPVL,
CRABP2, CRIP1, CRLF1, CSRP2, CT45A3, CTDSPL, CTHRC1, CUEDC1, CUL4B, CYP24A1, CYP4F11, DBP, DCLRE1A, DCP2, DCUN1D3, DDAH1, DDAH2, DDIT4L, DDX17, DENND5B, DKK4, DLG4, DLL1, DNAJC22, DOCK1,
DPP4, DPYSL2, DPYSL4, DSC3, DUSP5, DUSP6, DYNLT2B, E2F7, ECHDC1, EDN1, EDRF1, EFHD1, EFNA4, EHF, EIF2AK2, ENC1, ERCC5, EVA1C, F10, F3, FADS1, FAM107B, FAM221A, FANCB, FAR2,
FERMT2, FGD1, FGF9, FHL1, FLNC, FOXQ1, FSD1, FSTL1, FZD2, G2E3, GABRG2, GLI2, GMFB, GNE, GNG4, GNL3, GNPAT, GPC1, GSDME, H19, HACD1, HECW2, HELLS, HLA-B, HMBOX1,
HMGB1, HMMR, HOMER3, HOXB5, HOXB8, HPCAL4, HPSE, HSPA2, ID2, ID3, IFI6, IFIT2, IGFBP3, IGFBP6, IGSF5, IL17RB, INAVA, INPP4B, INSYN1, IQGAP2, IRS2, ISG15, JUN, KANK2, KATNIP,
KIAA1586, KIF20A, KIF5C, KISS1R, KLF2, KRT7, LASP1, LCN2, LMNB1, LOC283070, LOC389834, LOC728819, LOXL4, LRIG1, LYL1, LZTS1, MAMDC2, MAN1A1, MAP3K1, MARCKSL1, MB21D2, MBNL2, MEF2C, MEPCE, MEX3B,
MIR1915HG, MIR503HG, MKX, MNS1, MOXD1, MPP7, MSH6, MSLN, MSRB3, MSX1, MTF2, MTMR11, MYB, MYBL1, MYCBP2, MYL2, MYO1B, NDFIP2, NECTIN3, NES, NINL, NKX3-1, NR1D2, NR2F1, NREP,
NRIP1, OBI1, ODAD2, OLFM1, OLFML2A, OR51B2, OR51I1, OVOL2, PACSIN1, PAPSS2, PARVA, PCOLCE2, PDE3B, PDGFB, PDGFC, PDLIM1, PDLIM5, PEG10, PELI2, PHACTR2, PHLDB1, PIBF1, PLCL2, PLEKHA4, PLXNB1,
PNISR, POGLUT2, PPFIBP1, PPRC1, PPT1, PRF1, PROM1, PRPF38A, PRSS33, PTH2, PXDN, RAB15, RAB20, RAD54L2, RAP2A, RAVER2, RBM24, RBM26, RBMS2, RCOR2, REP15, REST, RFTN1, RGCC, RGS2,
RHOB, RHOBTB3, RHOU, RNA28S5, RNA5S9, RND2, RNF130, RNF43, ROCK2, RPP25, RPRD1A, RPRML, S100A3, S100A4, SACK1D, SAP30, SAV1, SCARA3, SCARNA16, SCARNA18, SEC14L4, SEMA3A, SEMA3B, SEPTIN3, SERPINH1,
SESTD1, SGCE, SHROOM3, SKIC3, SKIDA1, SLC15A1, SLC16A6, SLC1A3, SLC25A13, SLC25A29, SLC2A3, SLC39A8, SLF1, SMAD6, SMARCE1, SNORA24, SNORA25, SNORA33, SNORA57, SNORA61, SNORD73A, SNORD99, SNRPD3, SOCS1, SORT1,
SOWAHA, SOX4, SPIN1, SPMIP5, SQLE, ST6GALNAC3, STIL, STING1, SUFU, SUGCT, SULF2, SUSD1, SUSD2, SYDE1, SYNCRIP, SYNPO, SYT11, SYT16, TAF1B, TAOK1, TBC1D4, TCEA1, TCEA3, TEF, TELO2,
TENT5B, TERF2IP, TESC, TFCP2, TFDP1, TGFBR3, TGFBRAP1, TGM2, TM4SF18, TMEM81, TMOD3, TMSB15A, TMSB15B, TNNC1, TNS3, TP53I13, TPP2, TRAPPC12, TRIM44, TRIM5, TRIM59, TRNP1, TRPC1, TSPAN13, TSPAN7,
TTK, TUBA4A, TUT7, TWIST1, UCP2, UNC13D, UPF3A, USP13, VASH2, VASN, VEZF1, VHRT, VIM, VPS36, VSNL1, VTRNA2-1, WASHC2A, WDR82, WNT3A, YTHDF3, ZBTB20, ZC3H12B, ZCCHC12, ZNF177, ZNF185,
ZNF20, ZNF217, ZNF239, ZNF286A, ZNF286B, ZNF326, ZNF358, ZNF426, ZNF480, ZNF525, ZNF532, ZNF680, ZNF702P, ZNF704, ZNF91

Study: GSE61900
